Organism: Mus musculus
Source: Enrichr library HDSigDB Mouse 2021
Set type: gene signatures collected for Huntington's disease research
Resource: https://www.hdinhd.org/

Genes (28):
Agpat2, Arpp21, Bcl7a, Fmo2, Fzd5, Gchfr, Gpihbp1, Loxl2, Meg3, Mvp, Mybpc1, Myom3, Nat8l, Ntn4, Nudt16, Paox, Pcnt, Pik3r1, Ppp1r12c, Ppp2ca, Sbsn, Sft2d3, Tfdp2, Tmem25, Tns1,
Ucp2, Zdbf2, Zfp28

Gene set: Genes Up-Regulated In Expression In Quadriceps Muscle Of Clcn1 Null Myotonic Dystrophy Mice (MOE430B Array) GSE14691
Study: GSE14691
